CPC006 SW620 6H-(-)-gallocatechin gallate-88.8
Homo sapiens, Enrichr library LINCS L1000 Chem Pert

Set type: genes differentially expressed after treatment with a drug or compound
Resource: https://clue.io/

Up-regulated or higher (37):
USP7, CLCNKB, ZDHHC6, BAHCC1, EIF4B, CREBBP, CMAS, CCND3, ANXA2P1, KBTBD2, DVL1, BBX, ARID1A, GOLGA2, BORCS6, CASKIN2, CCDC106, CERS4, STX1A, ATP2B1, ADD3, DHRS12, FERMT2, TSKU, NR3C1,
FEZ2, MTMR7, CALM1, DKK3, BRCA1, COPS8, HTT, COPS7B, CYSLTR2, ANKLE2, CYCS, HTR3A

Down-regulated or lower (28):
AAGAB ABR ADRB3 ALOX5AP ANXA11 BCAR3 CBLL1 CCL21 CRELD1 DNAJC9 DOCK1 GLP2R GNL3L GRM5 HHLA1 HNRNPA3 HTATSF1 ITGA2B LILRB3 NOX1 NUP93 OLFML2B PPP1CA PRPF18 PSEN1
SMYD3 SUB1 WASHC5
